Retinoids Rapid Hox Clusters GSE61590 3
Mus musculus, Enrichr library RNAseq Automatic GEO Signatures Mouse

Study: GSE61590
Set type: genes differentially expressed between conditions of a GEO RNA-seq study

Up-regulated or higher (250):
Vars1 Rbpms2 Mbtps1 H3c7 Cbx7 Cd2ap Slc16a1 Sptbn4 Rnf19b Camk2b Psmb5 Ankrd11 Cox7a1 Etl4 Ncoa3 Ier2 Sugp1 Usp44 Arl5c Mtcl1 Ahnak2 Irf2bpl Elovl6 Gapdh Sack1d
Slc2a1 Extl3 Akap12 Rps2 Nup62cl Rps28 Hexim1 Hspb1 Aurkc Afg3l1 Zfp980 Csrnp1 Cds1 Rps6ka1 Pkp4 Nodal Asah1 Anxa7 Nomo1 Prkci Epcam Gm14401 Rps15a-ps8 4930447C04Rik Dppa5a
Bst2 Gse1 Emb Slmap Akap1 Cdx1 Zfp600 Ooep Ncoa4 Uap1l1 Dmc1 Calcoco2 AC149090.1 Rpl39l Ppp1r15a Nub1 Sack1g Map1s Aim2 AU015836 Cmtm4 Agtrap Scamp5 Plk5 Vps35
Bcar1 Zfp936 F2rl1 Zfp987 Zfp979 Adrb3 Glud1 Sox2 Slc2a3 Fbxo31 Atp1a1 Tpr Rnf17 Mtmr7 Avpi1 Eda2r Naa11 Nr4a1 Glt1d1 Stat3 Zfp36 Plec Gm13456 Glo1-ps Abl2
Rnaseh2b Tm9sf2 Sox13 Irf1 Accsl Syce1 Hk2 Mcl1 Otud1 Lmtk2 Nacc1 1700030C10Rik Rps4l Lactb2 Gm17067 Zfp978 Gsr Gab1 Capn1 Smad7 Piezo1 Psmd3 Alpl Mphosph8 Sephs2
Gm14412 Lsr Kdm5b Gm2381 Zfp534 Cad Spint2 Ston2 Vcp Gm3052 Mtr Zfp981 Dusp5 Ddx4 Gbp2 Socs3 Ash2l Pmepa1 Msh2 Cyp26a1 Jade1 Itga3 Cabp1 Eif3f Cavin1
Pim1 Rbpms Renbp Chd1l Abcc4 Zfp345 Plp2 Dnase2a Als2 Apoe Hprt1 Cul4b Trim71 Llgl2 Zmat3 Plk3 Psme1 Rrbp1 Lpin3 Cmtm6 Atp6v1b2 Gm13147 Flnb Igf2bp1 Rplp0-ps1
Arhgdig Tkt Nfkbia Haus4 Zfp219 Nectin2 Pnpla6 Tango6 Spp1 Lin28a Sqstm1 Epha2 Pfkl Rnf10 Ybx3 Upp1 Stk31 Rpp25 Plekha7 Ubc Gbp2b Myo10 Rpl10l Tnk2 Ppp1r36dn
Fnta B3gnt7 Mafg Ppp2r5a Serpina3m Skil Tcfl5 D1Pas1 Gm8730 Zmynd8 Lamc1 Slc20a2 Cystm1 Tnfrsf12a Ubr5 Cisd3 Mid1 Gatad2a Pik3cb Mageb16 Man2b1 Rex2 Cep170b Tjp2 Tamalin
Stk17b Dhx38 Pnma2 Ankrd35 Rpl26 Zfp988 Junb Lonp1 Anxa11 Hsp90ab1 Actn3 Plcg2 Sall4 Ddx43 Eno1 Zfp574 Fam169a Ezr Ltbp4 Epop Gm14443 Hook1 Kif13b Zfp1005 Atf6

Down-regulated or lower (250):
Abca9 Abcc9 Actr3-ps Adamts18 Add2 Afp Akap6 Alas2 Alb Alcam Aldh1a2 Alx4 Ambp Angptl1 Ank1 Aplnr Art4 Bnc1 AW551984 Bcl11a Bmpr1b Bmx Ca14 Cacna2d3 Cadps
Capn6 Ccdc141 Cd93 Cdk5r1 Celf3 Cldn13 Cldn5 Clmp Cntn6 Col14a1 Col15a1 Col23a1 Col26a1 Colec10 Corin Cpa2 Cped1 CR974586.6 Crabp1 Crispld1 Csf1r Csrp3 Ctse Cxcl12 Cxcl13
Cxxc4 Dbh Dbx1 Dclk1 Dcx Dpep1 E130114P18Rik Ebf2 Edil3 Elavl4 Epb42 Epha3 Ermap Exoc1l Eya1 F13a1 Fabp7 Fat4 Fech Fermt3 Fga Flrt2 Foxp2 Frem1 Gcg
Gfi1b Gimap4 Gimap6 Gja5 Gm10240 Gm10263 Gm13370 Gm13394 Gm5127 Gm5835 Gm6166 Gm6510 Gm7658 Gm7862 Gm9847 Gp9 Gpm6b Gria2 Gypa Gypc H2-T10 H2af-ps2 H2bc21 Hba-a1 Hba-a2
Hba-x Hbb-bh1 Hbb-bs Hbb-bt Hbb-y Hemgn Heph Hes5 Hoxd10 Icam2 Igf1 Ighm Inhca Inka1 Isl1 Itga4 Itih2 Itm2a Kcnj2 Kcnk10 Kcnmb2 Kel Kif26b Klf1 Krt5
Lama2 Lamc3 Lbh Ldb2 Lhx8 Lhx9 Lpar1 Lrrc49 Lum Lyve1 Mab21l1 Mab21l2 Maf Map2 Ebf3 Meox2 Mest Hgf Mfsd2b Mims2 Mmp16 Mmrn1 Mstn Mthfd2l Mybpc3
Myf5 Myh3 Myh7 Myl1 Myl2 Myl4 Myog Myom1 Myt1 Nefl Nell2 Neurod4 Neurog2 Nhlh1 Nhlh2 Npr3 Pcdh10 Pcp4 Pde1c Pde3a Pdzk1ip1 Pf4 Pkhd1l1 Plek Plg
Popdc2 Pou3f3 Pou3f4 Ppfia2 Ppp1r17 Prrx1 Ptprb Ptprd Rbms3 Rbmx Reln Rgs18 Rgs5 Rhag Robo3 Rps18-ps5 Rps18-ps6 Rps24-ps3 Rspo2 Runx1t1 Ryr2 S1pr3 Cd36 Scg3 Sec61bl
Sema3a Serpina1a Serpina6 Sgcd Shh Sim1 Slc17a6 Slc39a8 Slc43a1 Slc4a1 Slitrk6 Smpx Smyd1 Snca Sparcl1 Spns2 Sptb Srgap3 Sst St18 St8sia4 Stab1 Tac2 Tagln3 Tal1
Tbx18 Tfap2b Thsd7b Tnik Tnnc1 Tnni1 Tnnt2 Tox Lcp1 Tpm3-rs7 Treml1 Trim10 Trp63 Tshz2 Uba7 Unc45b Upk3b Uts2b Vcam1 Vcan Vtn Wnt5a Zfp397 Zic4 Zim1
